CPC002 HCC515 24H-gw 441756-10.0
Homo sapiens, Enrichr library LINCS L1000 Chem Pert

Set type: genes differentially expressed after treatment with a drug or compound
Resource: https://clue.io/

Up-regulated or higher (60):
ABHD4, FDFT1, CDHR1, JPT2, CYP2J2, FASTKD1, CROCC, CFAP298, ATP11B, SRPK3, PODXL, ATP6V0E2, ANK2, PLP1, SLC38A6, SPPL2B, CALCB, IL17RC, PSMD4, RASGRF1, AMDHD2, RHOV, PLXNA1, SLC30A10, BCL6,
IKBKB, CALM1, NPAS2, TRIM13, STK10, ERLIN1, SRGN, DDX60, SDHAF3, PROS1, PODNL1, WIPI1, RIMS2, BABAM2, RFPL2, ARMC9, SLC22A1, ADRA2A, GRID2, ADAM10, DERA, CHRNG, RFX1, CACNB1, CCDC25,
SPINK2, CEBPZ, KPLCE, CCHCR1, ASAP2, SLC3A2, CD40, CERS4, BLOC1S1, ASRGL1

Down-regulated or lower (20):
- ADAMTS7 (ADAM metallopeptidase with thrombospondin type 1 motif 7)
- ALG8 (ALG8 alpha-1,3-glucosyltransferase)
- AP3S2 (adaptor related protein complex 3 subunit sigma 2)
- ATP2A3 (ATPase sarcoplasmic/endoplasmic reticulum Ca2+ transporting 3)
- AURKA (aurora kinase A)
- B4GALT7 (beta-1,4-galactosyltransferase 7)
- CDKN2D (cyclin dependent kinase inhibitor 2D)
- COMMD8 (COMM domain containing 8)
- CTBP2 (C-terminal binding protein 2)
- DSN1 (DSN1 component of MIS12 kinetochore complex)
- IL6ST (interleukin 6 cytokine family signal transducer)
- IPO7 (importin 7)
- KCNJ16 (potassium inwardly rectifying channel subfamily J member 16)
- KDELR2 (KDEL endoplasmic reticulum protein retention receptor 2)
- LDLRAP1 (low density lipoprotein receptor adaptor protein 1)
- MAU2 (MAU2 sister chromatid cohesion factor)
- NRIP2 (nuclear receptor interacting protein 2)
- NRIP3 (nuclear receptor interacting protein 3)
- NRP1 (neuropilin 1)
- TCF12 (transcription factor 12)
